Set: CPC006 HCC15 6H-methylene blue-10.0
Species: Homo sapiens
Database: Enrichr library LINCS L1000 Chem Pert
Set type: genes differentially expressed after treatment with a drug or compound
Resource: https://clue.io/

Up-regulated or higher (92):
IL22RA1, TLCD3A, CLCNKB, LMO4, LBP, NR4A2, CEP76, GAPDH, APC2, AGER, KCND3, AURKA, ITCH, CYP2E1, ALDH18A1, ZNF813, CLASP2, LDAH, KAZN, FBXO9, NCR3, NBR1, JPT2, CDC25B, MAP2K2,
NPY, PRDM2, HNRNPA3, GJB3, KLK10, ECEL1, PKLR, NPHS1, RABEPK, ZKSCAN4, JMJD7, AQP4, AOX1, CDK13, PTPN22, RFX1, H2BC8, PLXNB2, DPF2, IFT122, PLP1, WASHC3, MOG, WNT7A, FBXO11,
ATP6V1D, DKFZP434A062, FLJ42627, CAB39, YRDC, RPA1, HBS1L, CD58, HOMER3, ADCY2, PTMA, BCAR3, CPD, MTMR7, HUS1, PRPSAP2, PTPRC, GRB10, ZNF589, NPHP4, C19orf53, MEIS3P1, ADH5, PRPF18, ZNF83,
RFPL2, NRIP3, IGF2R, ABCA4, YIPF1, ENPP1, BEX4, GYS1, RREB1, MSX1, GRN, CDK10, AP1S1, CDC14B, FOXM1, ITSN2, RAB11B

Down-regulated or lower (69):
- ACVR2A (activin A receptor type 2A)
- ADCK2 (aarF domain containing kinase 2)
- AHCYL1 (adenosylhomocysteinase like 1)
- AKTIP (AKT interacting protein)
- APC (APC regulator of Wnt signaling pathway)
- APOL5 (apolipoprotein L5)
- ARPC4 (actin related protein 2/3 complex subunit 4)
- ATG3 (autophagy related 3)
- ATXN7L1 (ataxin 7 like 1)
- BARD1 (BRCA1 associated RING domain 1)
- BBLN (bublin coiled coil protein)
- BCL9 (BCL9 transcription coactivator)
- C11orf58 (chromosome 11 open reading frame 58)
- C2orf68 (chromosome 2 open reading frame 68)
- C2orf72 (chromosome 2 open reading frame 72)
- CACNA1I (calcium voltage-gated channel subunit alpha1 I)
- CACNB1 (calcium voltage-gated channel auxiliary subunit beta 1)
- CAPN10 (calpain 10)
- CCL18 (C-C motif chemokine ligand 18)
- CD7 (CD7 molecule)
- CDX2 (caudal type homeobox 2)
- CDYL (chromodomain Y like)
- CELSR1 (cadherin EGF LAG seven-pass G-type receptor 1)
- CGRRF1 (cell growth regulator with ring finger domain 1)
- CHD7 (chromodomain helicase DNA binding protein 7)
- CHD8 (chromodomain helicase DNA binding protein 8)
- CHN2 (chimerin 2)
- CHPF2 (chondroitin polymerizing factor 2)
- CIT (citron rho-interacting serine/threonine kinase)
- CLCN4 (Cl-/H+ antiporter 4)
- CLIC1 (CLIC family member 1)
- COMT (catechol-O-methyltransferase)
- CPS1-IT1 (CPS1 intronic transcript 1)
- CROCCP3 (CROCC pseudogene 3)
- CTSB (cathepsin B)
- CYP1A1 (cytochrome P450 family 1 subfamily A member 1)
- DLG3 (discs large MAGUK scaffold protein 3)
- DOCK6 (dedicator of cytokinesis 6)
- DYNLT1 (dynein light chain Tctex-type 1)
- E2F8 (E2F transcription factor 8)
- EFNB1 (ephrin B1)
- EFR3B (EFR3 homolog B)
- EGFR (epidermal growth factor receptor)
- EIF2B3 (eukaryotic translation initiation factor 2B subunit gamma)
- EIF2S1 (eukaryotic translation initiation factor 2 subunit alpha)
- EIF6 (eukaryotic translation initiation factor 6)
- ETV5 (ETS variant transcription factor 5)
- FMO2 (flavin containing dimethylaniline monoxygenase 2)
- GCAT (glycine C-acetyltransferase)
- GFI1B (growth factor independent 1B transcriptional repressor)
- GLB1L (galactosidase beta 1 like)
- GNAS (GNAS complex locus)
- GPAA1 (glycosylphosphatidylinositol anchor attachment 1)
- GPR85 (G protein-coupled receptor 85)
- GRIA1 (glutamate ionotropic receptor AMPA type subunit 1)
- HAAO (3-hydroxyanthranilate 3,4-dioxygenase)
- HTT (huntingtin)
- ICMT (isoprenylcysteine carboxyl methyltransferase)
- MBNL1 (muscleblind like splicing regulator 1)
- MKNK1 (MAPK interacting serine/threonine kinase 1)
- NISCH (nischarin)
- OXCT1 (3-oxoacid CoA-transferase 1)
- PDLIM4 (PDZ and LIM domain 4)
- PLCL2 (phospholipase C like 2)
- RALBP1 (ralA binding protein 1)
- SLC25A16 (solute carrier family 25 member 16)
- STAT5B (signal transducer and activator of transcription 5B)
- TFDP1 (transcription factor Dp-1)
- UBE2C (ubiquitin conjugating enzyme E2 C)
